# LPS Neuron GSE75246

Organism: Mus musculus
Source: Enrichr library RNA-Seq Disease Gene and Drug Signatures from GEO
Set type: genes differentially expressed between conditions of a GEO RNA-seq study
Resource: http://www.ncbi.nlm.nih.gov/geo/

Up-regulated or higher (498):
1700109H08Rik, Relch, Cplane1, Khdc4, Bltp1, Aak1, Abca1, Abca2, Abhd18, Acvr2a, Adamts3, Adcyap1r1, Afg3l2, Agfg1, Agl, Ago1, Agtpbp1, Ahcyl1, AI314180, Akap11, Amy1, Anapc1, Ank2, Ankrd12, Ap1ar,
Ap2a2, Apc, Arap3, Arf3, Arfgef1, Arfgef3, Arglu1, Arhgap21, Arid4a, Atad5, Atf7ip, Atg2b, Atg9a, Atm, Atosa, Atp11b, Atp13a3, Atp1b1, Atp2b1, Atp2b4, Atp6v1a, Atp6v1h, Atr, Atrx, AW822252,
Treml6, B4galnt4, Samtor, Baz2a, BC005537, Bcat1, Bod1l, Braf, Btf3l4, Cacna1b, Cacna1d, Cacna1e, Cacna2d4, Cacnb2, Calb1, Camk2b, Camk4, Camkv, Camta2, Capn2, Caprin1, Caps2, Cbx5, Ccar1, Ccdc34,
Ccdc47, Ccdc50, Ccl25, Cd2ap, Cdc23, Cdc42bpb, Cdk11b, Cdk17, Celf1, Cert1, Chpt1, Cit, Clasp1, Clcn3, Cnksr2, Cnot1, Cnot6, Cntn3, Comt, Cpe, Cpeb1, Cpne8, Cpsf6, Crb1-ps, Crebrf,
Cry2, Csde1, Csrnp3, Cstf2, Cwc27, Cwf19l2, Cyfip1, Dcaf8, Dcbld2, Dclk1, Dcun1d4, Ddhd2, Ddx17, Ddx47, Ddx5, Dennd1b, Dennd4a, Dennd6b, Dgkh, Dhx15, Dhx36, Dhx9, Dicer1, Dido1, Dlx6,
Dmxl1, Dnajc10, Dnajc6, Dock10, Dop1a, Dpy19l4, Dscam, Dync1li2, Dync2h1, Dzank1, Edc4, Efr3a, Eif3a, Eif4ebp1, Eif4g2, Eif5, Elp1, Ewsr1, Fam120c, Fam133b, Fam135a, Fam13a, Fancm, Fbxl3, Fcrl6,
Fez1, Fhip2b, Flnb, Fndc3a, Fnip1, Focad, Fry, Fryl, Gabbr1, Gabrb1, Gabrb3, Galnt11, Garnl3, Gba2, Glyr1, Gm10118, Gm10563, Hectd4, Gm15807, Gm17132, Mtrnr2l7, Gm21769, Gm37102, Gm38393, Gm9964,
Gmcl1, Gnl3, Gpm6a, Gpr155, Gprin3, Greb1l, Gria1, Grin1, Gtf3c1, Guf1, Hcfc1, Herc1, Hltf, Hspa4l, Htt, Iars1, Igsf11, Ilf2, Impact, Inpp5k, Insr, Ints2, Ipo9, Ivns1abp, Jmjd1c,
Jpt2, Kcna2, Kcnt1, Kdm2a, Kdm5a, Kdsr, Kif1b, Klhl7, Kmt2b, Kmt2c, Lancl1, Las1l, Leng8, Lmbrd2, Lnpk, Lnpep, Lonrf2, Lpin1, Lrch2, Lrpprc, Lrrc58, Lrrtm4, Lsamp, Lyst, Man2a2,
Man2b1, Map1b, Map2, Map2k7, Map3k2, Map3k7, Map3k9, Map9, Mapk1, Mapk10, Mapk8, Mau2, Mbip, Mbnl1, Mccc1, Mcoln1, Mctp1, Mdm4, Med12, Med13, Micu3, Mkln1, Mmachc, Mms19, Mphosph9,
Mrgpre, mt-Atp6, mt-Co1, mt-Co2, mt-Cytb, mt-Nd1, mt-Nd2, mt-Nd4, mt-Nd5, mt-Nd6, Mtdh, Mtx3, Mvp, Mylk4, N4bp2, Naa30, Naca, Nat10, Ncapd3, Ndor1, Nebl, Nemf, Nin, Nipbl, Nisch,
Nop56, Nsd1, Nucleolin, Nufip2, Nup155, Nup160, Nup210, Nup214, Nup88, Odf2, Oga, Orc3, Orc4, Otud4, Ovgp1, Pabpn1, Pan2, Paxbp1, Pcdh1, Pdzd2, Pecam1, Peg3, Peli1, Per1, Per3,
Pfkfb2, Pgm2l1, Phc3, Phf12, Phf20l1, Phf8, Phka2, Phkg1, Pi4ka, Pik3c2a, Pitpna, Pkd1, Pla2g4e, Plxna2, Pnpt1, Ppig, Ppm1e, Ppp1r2, Ppp4r3b, Prepl, Prkacb, Prpf38b, Prpf40a, Prrc2c, Psme4,
Ptbp2, Ptprd, Ptprz1, Pura, Pxdn, Pycard, Rab3gap2, Rabgap1, Rad18, Ralgapa2, Ralgapb, Ralgps1, Ranbp17, Rasal2, Rasgrf2, Rasgrp1, Rb1cc1, Rbbp6, Rbfox1, Rbm26, Rbm33, Rbm39, Rc3h2, Rev3l, Rfx3,
Rictor, Rilpl2, Zfp26, Rnf169, Rnf38, Rnpc3, Rogdi, RP23-296K6, Rsf1, Rtn1, Ryr3, Safb, Scai, Scin, Scn1a, Scn2a, Sec16a, Sec63, Serinc5, Sesn3, Setd1a, Setd5, Setd7, Sf3b1, Sh3gl2,
Sh3pxd2b, Shprh, Sidt1, Sipa1l1, Slc12a5, Slc1a3, Slc24a2, Slc24a4, Slc4a1ap, Slc6a20b, Slc6a6, Slc7a14, Slc9b2, Slk, Smarca5, Smarcc2, Smc3, Smg5, Snap25, Snapc4, Snhg11, Snrpn, Son, Sorcs1, Sphkap,
Spock1, Spock2, Spop, Spopl, Sptan1, Srek1, Srpk2, Srsf1, Srsf10, Srsf11, St6galnac5, St8sia3, Stag1, Stard4, Stat1, Stat2, Stat3, Stox2, Strip2, Strn3, Stx17, Stx3, Stxbp5l, Supt6, Sympk,
Synj1, Syt14, Tab2, Tardbp, Tbl1xr1, Tbp, Tcf12, Tcf25, Tet2, Tiam1, Timm44, Tlr1, Tmod2, Tmx4, Tnik, Tnpo1, Tnrc6c, Top2b, Top3b, Tpp2, Trak2, Trim2, Trim23, Trim28, Trip12,
Tro, Trpm7, Trrap, Trub1, Tsc1, Tspoap1, Tspyl2, Tut4, Txndc16, Uba6, Ube2d3, Ube2i, Ube3a, Ubr1, Ubr2, Ubr3, Ubxn7, Ulk1, Uri1, Usp16, Usp24, Usp34, Usp53, Usp9x, Uvssa,
Vps13b, Vps50, Wdfy1, Wdfy3, Wdr37, Wipf3, Yipf6, Yme1l1, Ythdc1, Zdhhc20, Zfp280c, Zfp37, Zfp398, Zfp654, Zfyve9, Zkscan1, Zkscan2, Zmym2, Zfp292, Zfp46, Zkscan16, Zfp638, Zranb2

Down-regulated or lower (495):
Dnaaf9, Elapor1, 9330159F19Rik, Jcad, Abcc5, Ablim1, AC132444, AC152063, AC182748, Acad9, Acin1, Ca10, Adam23, Adgrb1, Adgrl1, Adgrl3, Ago3, Ahi1, AI593442, Akap6, Akap8l, Anapc5, Ank3, Ankrd11, Anks1b,
Aplp1, Arap2, Arc, Arhgef2, Arhgef9, Arpp21, Asap1, Ascc3, Atp1a1, Atp2a2, Atp2b2, Atp6v0a1, Atp8a1, Atrnl1, Atxn2, Auts2, Bcl11a, Bclaf1, Bdp1, Bicd1, Bin1, Brinp3, Bsn, C2cd5, Cacna1a,
Cacng3, Cadm3, Cadps, Calr, Camk2d, Cap2, Ca11, Carmil3, Ccdc88a, Ccl27a, Ccpg1, Cdc42bpa, Cdh11, Cdkl5, Cdr1, Celf2, Celf3, Celf5, Cep290, Cep63, Cep83, Chd9, Chka, Chl1, Chuk,
Ciz1, Clasp2, Clk1, Clk3, Clk4, Cnot3, Cntn1, Cntnap2, Cntnap5a, Cobl, Col11a1, Cpa6, Cpne6, Cpne9, Csmd2, Csmd3, Cspp1, Ctnna2, Ctnnd1, Cttnbp2, Cx3cl1, Cyb5r4, Nopchap1, Macir, D430041D05Rik,
D630045J12Rik, Dbn1, Dcc, Ddx39b, Ddx46, Dgkb, Diaph2, Dlg2, Dlg4, Dlgap1, Dlgap2, Dlgap4, Dmd, Dmtf1, Dmtn, Dmxl2, Dnai4, Dnajb5, Dnajc21, Dock9, Dpp10, Dst, Dtna, Dtx3, Dusp11,
Dync1i2, Dzip1, Dzip3, Egr1, Eif4g3, Emsy, Entr1, Ep300, Epb41, Epb41l1, Epha5, Epha6, Epha7, Ephb6, Erbb4, Erc1, Erc2, Erdr1x, Etl4, Etnk1, Evi5, Exd2, Exoc4, Ext1, Fam120b,
Fam193a, Fam193b, Far1, Fat3, Fbxw7, Fgd4, Fmn2, Fmnl1, Fnbp1, Fnbp1l, Foxp1, Frmd4a, Fus, Fyco1, Gabbr2, Galntl6, Gdi1, Glrx2, Gls, GM10025, GM10040, GM10717, GM10718, GM10719, GM10721,
GM10800, GM10801, Gm13301, Gm13722, Gm14296, Gm14391, Gm14735, Gm17131, Gm21092, Gm21244, GM21962, Gm29216, Gm37515, Gm37601, Gm38356, Zbed6, Gm42669, Gm42785, Gm42857, Gm42927, Gm43540, Gm44715, Gm45038, Gm45105, Gm5859,
GM9864, Gmip, Golga1, Golga4, Golgb1, Gpatch8, Gpcpd1, Gpr26, Gramd1a, Gramd1b, Grik2, Grik3, Grin2b, Grm5, Grm7, Grm8, Hdac9, Hdlbp, Hectd2, Hecw1, Herc2, Hexd, Hipk4, Hivep1, Hivep2,
Hivep3, Hmbox1, Hnrnpd, Hnrnpdl, Hnrnph1, Hnrnpl, Hnrnpr, Hnrnpu, Homer1, Hook3, Hsp90b1, Hspa8, Huwe1, Ica1, Idh3g, Ift172, Ikbkb, Ildr2, Ints10, Ints3, Ipcef1, Iqsec3, Itch, Itpr1, Itsn2,
Kalrn, Kansl1, Kcnc1, Kcnh1, Kcnh4, Kcnma1, Kcnq3, Khdrbs3, Kidins220, Kif21a, Kif21b, Kif24, Kif3a, Kif5c, Kifc2, Kmt2a, Kmt2e, Krit1, Ktn1, L1cam, Lars2, Lingo1, Lingo2, Lmtk2, Lrch3,
Lrfn5, Lrp1b, Lrp8, Lrrc4c, Lrrc7, Lrrc8a, Lrrfip1, Lrrk2, Luc7l2, Macf1, Magi1, Magi2, Man1a2, Map3k12, Map4, Map6, Mat2a, Mcf2l, Mdn1, Mef2c, Mia2, Mical2, Mical3, Mlip, Mprip,
Mtcl3, Mycbp2, Myh10, Myo5a, Myt1l, Nae1, Nav2, Nav3, Nbea, Ncam1, Ncam2, Ncan, Ncoa6, Ndrg3, Ndrg4, Ndufb2, Negr1, Nek1, Nf1, Nfib, Nlgn1, Nlk, Nmt2, Noct, Nol4,
Npas4, Nptxr, Nrcam, Nrg3, Nrxn1, Nrxn3, Ntng1, Ntrk2, Ntrk3, Numb, Nup93, Nvl, Nwd2, Nxf1, Ogt, Olfm1, Pacsin1, Pcdh11x, Pcdh7, Pcdh9, Pclo, Pcsk2, Pde10a, Pde2a, Pde4a,
Pdlim7, Peak1, Pfkp, Phactr1, Pid1, Pign, Gpi1, Pitpnm3, Plcb1, Pld3, Plekha6, Plxnd1, Pnisr, Pot1b, Ppfia2, Ppp1r9a, Ppp2r5a, Ppp3ca, Prkcb, Prkcg, Prpf4b, Psg16, Psip1, Ptpn5, Ptprk,
Ptprn, Ptprs, Ptprt, R3hdm2, Rab3gap1, Rabgap1l, Rabl2, Ralgapa1, Rapgef4, Raph1, Rasgrf1, Rb1, Rbfox2, Rbm25, Rbm5, Rbm6, Reln, Rgs9, Ric8b, Rimbp2, Rims1, Rnf112, Robo3, Rpgrip1l, Rph3a,
Rps6ka3, Ryr2, Saa3, Scn8a, Sdccag8, Sec24b, Senp7, Setbp1, Setd2, Sfpq, Sfswap, Sfxn3, Shank1, Shank2, Shisa9, Sirpa, Slc16a7, Slc17a7, Slc1a2, Slc25a36, Slc38a6, Slc39a10, Slc6a17, Slf2, Slit3,
Slitrk1, Sltm, Smg1, Smpd4, Sntg1, Sorbs2, Specc1, Sptbn1, Sptbn2, Srcin1, Srpk1, Srrm1, Srrm2, Srsf5, Strbp, Stxbp1, Supt20, Syngap1, Synj2, Syt1, Syt7, Tacc1, Tanc2, Tasor, Tbc1d5,
Tbce, Tcaf1, Tcf4, Tenm2, Tenm4, Tmcc1, Tmem214, Tmem72, Tmtc1, Tra2a, Trank1, Trim9, Trps1, Tsc22d1, Tsga10, Ttc14, Ttc3, Ttc7b, Ttc8, Ttyh1, Tulp1, Ubr4, Unc13a, Unc13b, Unc79,
Unc80, Utrn, Vps13c, Wdr31, Wnk1, Wsb1, Zc3h11a, Zc3h13, Zc3h14, Zcchc7, Zeb2, Zfc3h1, Zfhx2, Zfp207, Zfp488, Zfp950, Zkscan3, Zmym1, Zmynd8, Zscan26

Study: GSE75246
